SPI1 KD MOUSE GSE5654 CREEDSID GENE 202 DOWN
Mus musculus (genes given as human orthologs), ChEA3 benchmark signatures

Content: genes that go down after a single transcription factor is knocked out, knocked down or overexpressed (GEO study)

Genes (275):
ABRACL, ACP5, ACTR3, ADGRL4, ADNP, ADPRHL1, ADSS1, ALAS1, ALOX5AP, ANTXR2, ANXA3, ANXA5, ARHGAP15, ARMCX2, ASAH1, ATP11B, ATP6AP2, ATP6V0B, ATP6V0C, ATP6V0D1, ATP6V0E1, ATP6V1A, B4GALT6, BCAP29, BEX1,
BEX4, BLOC1S2, BTG2, BTK, CAPG, CASP2, CCL3, CCL4, CD24, CD34, CD53, CD74, CD79B, CD81, CHST1, CLEC1B, CLK1, CMAS, CMBL, CORO1A, COTL1, COX7A2L, CRELD2, CRLF2, CRLF3,
CST3, CTSK, CTSS, CYB5R4, CYBA, DAP, DAZAP2, DCTN6, DDX3X, DEF8, DENND5A, DERL3, DHX15, DMKN, DNAJB9, DRAM1, DTX3, DUSP1, DUSP2, EBI3, EEF2K, EEIG2, EFHD2, EGR1, EID1,
EIF1, EIF4A2, ELOVL5, EMB, EPX, ETFB, FAT2, FBP1, FCHSD2, FES, FKBP2, FLT3, FMNL2, FNDC3B, FOS, FOSB, FRAT2, GAS5, GATM, GDPD3, GFI1, GNG10, GOLGA7, GPC1, GPX1,
GSR, H1-2, H3-3B, HACD4, HDC, HEXA, HK3, HLF, HNMT, HNRNPH1, HNRNPK, HSD11B1, HSD17B11, HSPA1A, HSPA1B, HSPA5, IDH1, IER2, IER3, IGFBP4, IGHG1, IGHG3, IGHM, IGLC2, IGSF6,
IL18, IRAG2, ITGA2B, ITGA6, ITGB3, ITM2C, JCHAIN, JUN, JUNB, KCNK12, KDELR2, KIT, KLF2, KRT18, LAMP1, LAMP2, LAPTM5, LDHB, LGALS1, LIMD2, LPAR6, LSP1, LST1, LTB, MACROH2A1,
MAGT1, MALAT1, MAMDC2, MAN2B1, MAPKAPK2, MCL1, MEF2C, MFSD12, MMP9, MORF4L2, MPEG1, MS4A3, MT1A, MYB, MYL10, MYOM1, MZB1, NCF2, NCKAP1L, NDUFA1, NEAT1, NFKBIA, NKX3-1, NOL4, NR2F6,
OAT, OGFRL1, OOSP1, OSBPL8, P2RY14, P4HB, PDCD4, PDZK1IP1, PF4, PGAM1, PHYH, PLAC8, PLEK, PLSCR3, POLR2K, POU2AF1, PPBP, PRG2, PRG3, PROM1, PTGR1, PTGS1, PTPN6, PTPRC, PTPRE,
RAP1B, RASGRP3, REEP5, RERE, RETREG1, RGL2, RGS10, RGS19, RGS2, RHOB, RNASE6, RNF7, RPIA, RPL22L1, RPL27A, RPL34, RPL38, RPS27A, RPS29, RPS9, RSRP1, RTN3, S100A9, SAT1, SCARB2,
SEC11C, SEL1L, SELENOS, SKAP2, SLC15A2, SLC25A45, SLC35D3, SLC3A2, SLC44A2, SLPI, SMIM14, SMPDL3A, SNHG8, SPI1, SRGN, SRSF5, ST8SIA4, STK4, SUN2, SVIP, TACC1, TBXAS1, TCEAL8, TFEC, TMED2,
TMED9, TMEM165, TNFRSF13B, TNFRSF1A, TNFSF13, TPM4, TREML1, TSPOAP1, TXNDC5, TYROBP, UBE2E1, UFSP2, UGT1A10, UPF3B, UQCRB, VAMP8, VDAC2, VWF, WBP2NL, WDFY4, WSB1, XBP1, XIST, ZBTB18, ZFP36
